Gene list: CPC015 A375 6H-nsc 663284-10.0
Species: Homo sapiens
Database: Enrichr library LINCS L1000 Chem Pert
Set type: genes differentially expressed after treatment with a drug or compound
Resource: https://clue.io/

Up-regulated or higher (176):
AASS, ABCA5, ABHD2, ACO2, ADAM11, ADAMTS7, ADH5, AKR1B1, ALDH3A1, ALDH7A1, AMDHD2, AOX1, APBA1, APOE, APOOL, AQP1, ARHGAP22, ARHGAP28, ARHGAP33, ARHGAP35, ARID4B, ARID5B, ARIH1, ARL6IP1, ARL6IP4,
ARSD, ASIC2, ATP11A, ATP1A1, ATP2B3, ATP2C1, ATXN2L, AURKA, BAP1, BATF, BAZ2A, BCLAF1, BIN2, BMP10, C11orf71, C1orf35, CA4, CACNG4, CACNG5, CALU, CAPN10, CARMIL1, CASQ1, CCDC59, CCHCR1,
CCKBR, CCL25, CCND1, CCR9, CD44, CD84, CDKN1C, CENPS, CEP72, CHD8, CHKB, CHMP4A, CLDN15, CLDN7, CLN8, CNMD, COIL, COL10A1, COPZ2, CTF1, CYP51A1, DCAF11, DDX31, DDX52, DGAT1,
DGCR11, DHRS12, DICER1, DLEC1, DLG3, DPT, DPYSL3, DSG2, DTNA, DUSP5, DYNLT1, EFHD1, EHMT1, EIF4EBP2, ELOVL2, EN1, EN2, EPOR, EPS8, ESR1, EZH2, FAIM, FBXL12, FLJ42627, FN1,
FOXC2, GABRB3, GLP2R, GNAI3, GPATCH1, GPR107, GPR137B, GPR22, GTF2E2, GUF1, GYPA, H4C4, HAVCR1, HDAC6, HEMK1, HNF4G, HNRNPAB, HOMER2, HSP90B1, HYMAI, IGHM, IL16, ITGB3, JPT2, KHDRBS1,
KIF18B, KIF5C, KIRREL1, KRT10, LAP3, LHX1, MPC2, MTERF3, NABP1, NALF2, NOS3, NOSIP, NOTCH1, NPBWR2, NPEPL1, NPR2, NR0B1, NR0B2, NUDT21, OGFRL1, OR10H2, PAGR1, PMP22, PPCDC, PPIL2,
PRCP, PTK2B, PTPRF, REEP4, REEP5, REG1CP, RNGTT, RPA1, RREB1, SIRT3, SMNDC1, SMYD3, SOX11, SPAG7, TAF1A, TCERG1, TCF12, TGFB2, TM4SF1, TMEM97, TPI1, TWF2, UBQLN2, UTP14A, ZNF148,
ZNF586

Down-regulated or lower (46):
CAMK2B NGRN GABRR2 SERPINB3 ZNF821 AIF1 ADAMTS2 KNOP1 KRAS CDHR1 DDX27 ZSCAN12 ANK1 DNPH1 ZSCAN16 EGFR SQLE SKP1 ZNF862 USP22 ICAM1 SNX27 ERN1 CHEK2 ATP6V0C
DAXX DNAJC7 WDTC1 FNDC11 IDH2 ATP2A3 PRKCI CHN2 ZNF83 ZZEF1 ASGR2 AAGAB CHL1 HMBS RLBP1 UBE2J1 DPY19L2P2 RSRP1 PLS3 ZYX BID
